# AA-90-YI00_0.01uM

Organism: Homo sapiens
Source: Harmonizome dataset NIBR DRUG-seq U2OS MoA Box Gene Expression Profiles
Set type: drug perturbation
Association: gene-drug perturbation associations by differential expression of gene following drug perturbation
Measurement: gene expression by RNA-seq

Dose=0.01uM, 3-(5-(Aminomethyl)-1-oxoisoindolin-2-yl)piperidine-2,6-dione (Novartis, 59443280)

Increased expression (1):
MYH6

Decreased expression (1):
EMC10

Link: https://pubchem.ncbi.nlm.nih.gov/compound/59443280
